EIF2AK2 knockdown 96h MCF7
Homo sapiens, Enrichr library L1000 Kinase and GPCR Perturbations

Set type: genes differentially expressed after knockdown, knockout, mutation or overexpression of the named gene
Resource: https://clue.io/

Up-regulated or higher (300):
TAS2R16, AMBRA1, CACNA1C, GAGE1, IL5RA, PRDM16, PMS2P4, GDF11, GUCY1B2, EFR3B, H3-4, PDE12, KRTAP1-3, RAB9BP1, GARNL3, AGTPBP1, SPATA31F2P, AP4E1, FOXE3, CAPN11, MIER2, QTMAN, TUBA1B, OSBPL7, CRACDL,
MC4R, TRPM3, CIITA, HRH4, PCDHGA3, FLJ20712, PEX16, BTN1A1, SIRT6, TBC1D29P, HR44, EDA, SNX29, OR10H2, ATF7, PDE6C, ZNF549, NXPE3, INO80D, UBE2D4, KRT19P2, BTBD7, ZFR, SCAND2P, MAN1A2,
KRT33B, SOHLH2, FANCF, PRDM9, OR2F2, PMFBP1, HCG4B, FBXO4, MC5R, NPY2R, PAPOLB, PCDHGC3, NHLH2, NPVF, PCDHGA9, ZNF668, IFNA10, ZNF460, PLA2R1, CHRNB4, FAM135A, SH2D3C, ZNF345, SLC5A1, PRO2964,
CNR2, PSG11, AVPR1A, PLA2G2F, CFTR, FBXW4P1, PPIA, ZNF174, PCDHGB6, JMJD6, ZNF471, USP46, IMPG1, RNASEL, PCDHA6, TAS2R4, MIP, NCR1, GPR75, ADPRH, SPTBN5, H2AP, RNF8, HNRNPA3P1, MINAR1,
SLC4A5, LIMS3, MYEF2, CBL, LOC100131510, CC2D1A, PDE6H, RPS6KA6, RAVER2, GOLGA6A, NEK1, DELEC1, LOC220077, BAK1, BCL9, GNRHR, MC2R, PCDHA2, CHRNB3, FMO6P, NIPAL3, KCNA1, THRA, GUCY1A2, RPS14,
TRMT1, LYZL6, PRAMEF10, OR2S2, TEF, BTN2A2, TEX12, ZNF749, LOC100505960, BCKDHB, SPACA1, LALBA, H2BC15, LMF1, DDO, SIRT3, RPL7, ZCCHC4, CLEC16A, KIR2DS4, PDZD7, PDE6B, RAB3D, ADAM5, CHRND,
NOP14-AS1, SMAD6, LBX1, COL4A3, FLJ42627, MORC1, ZFYVE9, PCDHB1, SMG7-AS1, OR7C1, RBMY2FP, TAS2R7, TNNI3K, MYO7B, PLEKHA8P1, OR5I1, ZNF132, KIR2DS3, MAU2, KLHL35, VENTXP1, SUGP1, KRT35, ASCL3, SLC66A3,
GAS8-AS1, GSG1, CSN2, LRCH1, GH2, WIZ, ZNF507, ATG10, FBXW10B, GPR12, LINC00588, NCLN, H3C1, LINC00652, EPM2A, POU1F1, WHRN, TMEM127, AKIRIN2-AS1, ASMTL-AS1, FRAS1, LMX1B, CYLC1, CABP5, IFNA2,
EYA3, DGCR11, KLHL25, RFX1, DNAH2, ANKRD40, SP2, MRTFA, TRAPPC13, CCR4, BTN2A3P, MAS1, HRH2, OR1G1, BTRC, PYHIN1, TSPAN2, TAS2R14, CASP10, DOCK9, SLC25A30, POMP, NDUFAF5, PURG, GJA9,
PCDHGA11, URB1, PIK3CG, FAM204A, POLR3F, PMCHL1, ATP5F1B, HCN4, AGFG2, MR1, PLSCR2, CACNA1G, FLJ21369, LATS1, OR2J2, OR12D3, IDH1, RPL13A, ATPAF2, ADAM20, LCOR, MYO15A, PDGFB, COX6C, AANAT,
USH2A, BBS9, GPR50, CLIC4, MMP24, DLGAP1, POLR1F, ULK4, MEAK7, PRDM5, OCM2, TRPC5, RCVRN, TAS2R13, DHX8, ZNF254, FSHR, ZNF355P, LOC100130354, ZBED4, NPBWR2, CNTNAP3B, TRPC3, SCN10A, ZHX3,
CCNK, CFAP74, IFNA21, CAPN10, CD160, PLEKHH3, EPS15L1, RAD21L1, GSN-AS1, LOC729164, CSN1S1, EIF5A2, THRB, DCTN1, IFT54, DNAJC28, GRPR, GP5, CPLANE1, BLTP1, SLC5A7, ZNF550, GCM2, MAGOH2P, TRPC2

Down-regulated or lower (300):
LRCH4, PAX3, DDR1-DT, RIC8B, CCDC9, CTNNBL1, NOVA2, HSP90AA1, EIF4G2, RPL24, VNN3P, KNL1, RPS25, FAM182B, CASP5, GPRIN2, TUBA8, RPS6, TBC1D1, NCKIPSD, IARS2, B4GALNT1, F2RL3, BRME1, RPL11,
RERGL, DOC2B, MOGAT2, PHF24, ZMYM4, BAIAP3, TACO1, SOX30, KIF24, MVD, C1orf35, AGAP2, ROM1, PPARA, GIPR, ZBP1, ONECUT1, CHRNA6, NUDT6, MIIP, PTPRS, CPLX2, DAGLA, SOCS3, LIM2,
EPN1, RIN1, CRYBB2, SPDEF, HTR2A, PNMA3, GK3, NEURL1, GNRH2, DNAJC22, H4C13, GJC2, TIMM17B, MLL4, QTGAL, NR2E3, OR3A2, IL17A, GRIN1, SCN2B, ACSM1, CMA1, B4GALT7, FOXP3, BRF1,
GGTLC2, NKX2-8, BMP3, KCNK7, BUD31, PDIA2, EXOC6B, MYOZ3, COQ9, GNA12, SCN8A, KCNA6, SHC3, FBXO24, UBA52, NSDHL, AMELY, TTC39A, KRT84, HS3ST3B1, TRIM15, HOXD9, LOC80054, ATOH1, DNAH9,
SEMA6B, RXRG, GDNF, KRT18, NDUFAF7, BRD7P3, ASIC4, LILRB5, GNPDA1, VAC14, HNRNPA2B1, POU3F3, NGB, CEMP1, ZNF343, MAP3K10, SLC26A6, TCP10L3, MAPK8IP1, CSF2RA, IQSEC2, GPR85, ARHGEF4, RBP3, GPR162,
TRMT61A, CEP295, OPRM1, COX5B, SNW1, CACNA1E, TYRO3, CCDC33, CENPO, ZNF286A, TRADD, GPR25, DKFZP434A062, ID2B, CLDN14, TUBA1A, EPO, ALOX12B, TLK1, IL25, ANP32CP, HGC6.3, PCYT1B, ALKBH4, COLQ,
UCP3, DSTYK, MIR622, SAFB, DCAF13, SLC25A5, C22orf31, CHRNB2, AMELX, CCDC71, SCAND1, COG4, DLGAP2, EIF3E, CCDC134, HUNK, VIPR2, MRPL20, INTS14, LRRC20, CEACAM3, POU6F1, PPIF, BCL2L10, AP3S2,
MOCS3, CNGB1, TUT1, DEF6, DLEC1, MASP1, GK, PRKAA2, CFAP70, SPINT3, PLCH1, RGS6, BOK, NME1, BCORL1, USP49, LILRP2, ADRA1A, TTC4, SLC34A1, SPN, XYLB, UCN, CHRNE, ANKRD53,
EMC3, ADM2, CEBPE, AAAS, CPNE6, ARFRP1, IDI2-AS1, ADGRD2, CFAP46, CDK5RAP1, MEA1, KRT8, LFNG, THAP3, SLC5A4, EIF2B5, GNAT1, ADGRB1, VPS53, CNP, SLC30A5, MVK, DUX1, UNC93A, HAP1,
C10orf95, HR, LOC100294145, SLC26A1, OSGEPL1, MSI1, PIN4, CAPN3, PFKFB1, CMKLR1, VAV1, VEZT, TMEM94, DPF1, DCAKD, TESPA1, GJA8, OXA1L, NCAPH2, MED25, POLG, ZFR2, MPL, RTEL1, RPL18,
PKM, SLC9A3, BCAN, TRPA1, RAN, PLA2G3, PGK2, IFNW1, FAM153A, CORT, IGH, HRH3, LRRN2, TTLL3, RPS3A, HTR6, RPL36AL, PTGDR2, CDH9, NTN3, LILRA3, SLC30A3, ADCY10, A4GALT, ITGB1BP1,
SULT1E1, IRS4, ADAM18, SENP2, GOLGA2P5, EEF1AKMT2, RAI1, DRD4, SPTBN4, FABP2, SOX14, DTX3, UTP25, CCAR2, DLX6, IGHA1, EVX1, HNF4A, LOC399904, ZNF221, ST8SIA3, MIS12, RGR, MRPL41, SLC25A11
